Perturbed factor: EP300 (DataSet_03_436)
Species: Homo sapiens
Database: KnockTF
Method: differential expression after knockdown or knockout of a transcription factor or cofactor; direction is not given

Most changed genes, in the source's order (500):
PCDH9, DNAH14, PLP1, FSTL5, CST1, ROBO1, CDH6, CXCR4, CST4, SLAMF6, SPP1, SULT1B1, CDHR4, PLXNA4, CD81, SMOC1, SPINK4, BOC, PTPRG, GALNT14, SV2C, FAM151A, UGT2A3, EYA4, PAPPA2,
ARHGAP20, SHISA2, GPC4, SUSD4, KCNAB1, ZIK1, KBTBD12, ANO3, KRT5, HOPX, ARK2C, LRRC4, TMSB15B, AFF2, RIMKLB, GRIN2A, UGT2B17, TMEM213, ARL10, COL22A1, ZNF826P, CNDP1, CES1, ENTPD1, AZU1,
MAP2, CALCR, UGT2B11, P2RX1, CXorf49, CLDN18, PIGY, SSX1, FGR, NTS, CYP19A1, EEF1A2, CSMD3, GJA5, ISX, IL19, LHFPL1, TMEM130, PPP1R16B, MSN, HSD11B1, COL2A1, TSHZ2, CCR6, NTRK2,
DDX4, PNLDC1, GDPD4, SORCS1, CABP1, CSRNP3, CACNB4, C2CD4A, SPRR3, XAGE1B, PRSS1, MCOLN2, SULT1C2, VSIG2, CAMK2B, HEPHL1, SPRR2D, CRABP1, CHST5, VASH1, BCAT1, COL4A6, COL3A1, GSTA2, KLF14,
CYP4Z1, RBM46, PLCB4, IGF2, MYH6, UGT2B10, UPK1B, IGFALS, ACR, ZNF705D, MAP1B, CXCL6, CPE, TIMP3, NME5, RIMBP2, CCDC83, CGB1, TNFSF18, PREX1, IGFBP5, TLR4, MYCN, PYGL, CPSF4L,
PROX1, SCARA3, MUC6, SLC25A21, ENPP3, SEMA5A, ITIH3, LRRC4C, GRID1, LRP3, TEKT5, NUPR1, REEP2, SLC6A13, ALDOB, IL1RAPL2, TMEM47, SLC26A3, KEL, EYA1, TH, SEMG1, DCLK1, ST3GAL1, GGT6,
SLC28A3, APOA2, MCTP1, HHIPL2, SLC2A2, KCNQ1, ADAM22, PDGFRB, HIPK4, ACSBG2, STAB1, CST2, PLCL2, TGM3, CHRNB2, CD38, TRIM39-RPP21, OLFM1, RGMA, ZNF280A, SYNGR4, COL21A1, ROBO4, NOL4, MCHR1,
RBMS3, DCAF12L1, PRKAR2B, FABP1, CEACAM7, CYP2C9, GNAT2, FAM131B, GALR3, CRB1, SVOP, SPANXB1, LRRC2, XAGE1A, RPTN, ENPEP, CTSE, FAM180A, SYN3, AK5, FREM1, EPB41L4A, SLC35F4, KIF5C, ANXA6,
CYP2C19, IGFBP2, STK32A, PRSS30P, EVX2, ANGPT4, MYBPC1, ITIH1, PTGER2, KLK4, TLR7, SLC4A4, RUNDC3A, CLVS1, SPRR1A, TBR1, CLIC6, PKNOX2, KCTD16, TNXA, PCDHA10, NEFL, MAGEB6, HTR3A, CCDC3,
FZD9, NTNG2, ALAS2, MUCL1, KRT16P2, ITGA2B, SPINK13, ANO4, MOXD1, CCK, FPR3, CLGN, DCDC2, SLCO2A1, S1PR5, CYP2A6, GUCA2A, SBSN, SRL, MAGEC2, MMP3, NOVA1, SPRR1B, HTRA1, NPB,
VLDLR, MN1, OR2J3, TF, AS3MT, RNASE10, NOG, SLC43A1, MAF, JAKMIP2, ABCC9, DCX, ZNF423, IL31RA, GRIN2B, SCGB3A1, SNX2, SOX8, EPHB1, CALB1, GP6, FCER1G, DMBT1, CYP21A2, C1QL4,
PCDHB3, BACH2, ZBTB32, DRD4, ITK, FADS6, GP5, ZNF662, DLGAP2, LPA, PHEX, NACAD, HCN4, F13A1, TRIM43, PTGIS, UPB1, FIGN, BEST4, SDHAP2, FABP2, GABRR2, FASLG, C12orf56, KRTAP5-10,
TEX21P, ATP6V1C2, CLCA4, KLRC4, CCDC62, PHGR1, LTF, DRD2, TDRD12, KCNN1, SLC7A2, MYO3B, COL12A1, SAMD11, ATP2B3, BBOX1, KCNT2, HTR3C, ZNF501, C1QTNF9, SPANXA1, CACNA1G, CPXM2, CDH11, RTN4RL2,
HLA-DRA, MFAP3L, TRIM55, GUCY2C, CHRM3, CD3G, GALNT8, VIM, ADAMTSL2, TRPM5, PCYT1B, KHDC1L, DIRAS2, KCNK7, PRKG1, RSPH6A, COL4A5, EPHA3, MESP2, TG, RARRES1, SCG2, UPP2, F13B, PCDHA4,
COL20A1, DEFB4A, KLKB1, ATP1A2, FUT6, LPAR1, RBPMS2, DSCAML1, SLAMF9, KCNE4, IGDCC3, SLC7A5P2, TNC, LHX9, DPEP1, OR2D2, RPS6KA6, TMEM98, NR1H4, SPMIP4, GPAT2, POTEF, P2RY10, SPATA4, SCUBE1,
CNR2, ADRA2A, TM4SF20, WFDC13, PACSIN1, SLEAR, USH1G, CXCR3, RTBDN, C11orf16, EMID1, DNAJB13, LY6G6E, CEMP1, PPP2R2B, KISS1R, SFRP1, KCNN3, CRCT1, ANKRD2, HSPB8, FABP5P3, TNFRSF13C, IRAK3, VSIG1,
MEP1B, DACT1, CMTM3, ECM1, CYP1A1, PCDHB2, ABCA4, PRAME, RASGEF1B, FGFBP2, SERPINB3, CYBRD1, ENAM, ZBTB7C, PYY2, AVPR1B, PRH2, HSPB9, FGF3, UGT1A9, CCDC160, RASSF9, PTGER3, OPRM1, PTH2R,
INSM2, ASPNAT, PNMA5, NOX1, CDKL4, PCBP3, TPH1, GIMAP6, NRXN1, SLC26A11, GMFG, PDE10A, MAGEB18, GCNT1, UGT2B7, SLC16A2, TMEM145, HOXA7, CALB2, MMP21, RERG, TSPAN2, LRRC43, ABCA13, VCAN,
CELP, TCAM1P, GPRC5D, C10orf105, SLC26A9, TSPAN12, ZACN, CD24, FNDC7, C4BPA, ESRRB, DENND2A, C6, GNGT1, SLC26A4, ADRA1B, LGALS9B, CD101, GPRC5B, CP, KRTAP5-7, TEX14, CD19, HSD3B1, RASIP1,
VNN2, AKAP19, RHOXF1, CYP2C8, SSTR1, DPF1, PALMD, APOBEC3A, MMP12, BEND7, DIO3OS, ISL1, ROS1, FBXL16, GJC1, STK33, NAT2, DMD, BGN, TMEM45A, GYG2, EPHA4, LGR5, TP53AIP1, FGFR2
